Acronycine
Homo sapiens, Enrichr library LINCS L1000 Chem Pert Consensus Sigs

Set type: genes differentially expressed after treatment with a drug or compound
Resource: https://maayanlab.cloud/sigcom-lincs/#/Download

Up-regulated or higher (249):
ACTN4, ADAM19, ADAM8, AKAP9, ALCAM, ALDH1A3, ALOX5, ALOX5AP, AMDHD2, AMOTL2, ANXA11, ANXA3, APOBEC3B, AREG, ARHGDIB, ARMCX1, ARMCX2, ARMCX3, ARMCX6, ARPP19, ASL, B4GALT5, BCL10, BHLHE40, BID,
BMP2, BNIP3L, CA2, CAMK2N1, CAP1, CAP2, CAPG, CASP10, CAV2, CCN2, CCNB1, CCNG2, CD59, CD74, CDA, CDC42, CDH1, CDH3, CDS1, CEACAM1, CEACAM6, CEACAM7, CFLAR, CHIC2, CKB,
CLCA1, CLCA4, CLDN3, CLDN4, CLDN7, CLIC3, CLMN, CLTB, COG5, CORO1A, CRABP2, CREB1, CRYAB, CSNK1E, CTSV, CXCL10, CXCL6, CXCL8, DCK, DEPP1, DSP, DUOX2, DUSP4, EFHD1, ELF3,
ELK3, ELOVL6, EMP1, ENO2, EPCAM, EPHA2, EPS8L2, ERBB3, EXT1, F2RL1, FAM3C, FGD6, FGF13, FKBP1B, FLNB, FOSL1, FOSL2, FOXG1, FRYL, FXYD3, FXYD5, G0S2, GABRP, GALNT3, GEM,
GNAS, GPRC5A, GRAMD2B, GSN, GSTO1, HEBP2, HIGD1A, HS3ST1, HSPB1, IL1A, IL1B, IL1RN, IL32, IL4R, INHBA, INPP4B, IRF6, ITGB4, ITGB6, JCHAIN, JUNB, KCNK1, KDELR3, KLF4, KLF6,
KLK10, KLK5, KLK6, KRCC1, KRT16, KRT19, KRT7, LAMC2, LAPTM5, LCN2, LCP2, LIPG, LSP1, LTF, LXN, MAGED1, MALL, MAMLD1, MBOAT2, MDK, MET, MIA, MLLT11, MMP8, MUC1,
MVP, MXRA7, MYD88, NEDD9, NEK7, NES, NET1, NME4, NRIP1, OLFM4, OPTN, OSBPL10, OSBPL8, PAK1, PDP1, PEA15, PFKP, PHLDA1, PKIG, PLAC8, PLAT, PLAU, PLBD1, PLEK2, PLK2,
PLP1, PMEPA1, POLD4, PPP3CB, PROM1, PRSS3, PRSS8, PTTG1IP, PYCARD, RAB25, RASA1, RASGRP1, REEP1, RGS2, RHOC, S100A12, S100A14, S100P, SCEL, SEC14L2, SERPINA3, SERPINB1, SERPINB2, SH3BGRL3, SLC1A1,
SLC2A1, SLC2A10, SLC6A14, SMAGP, SORT1, SOX4, SPINK4, SPRR1B, SPTLC2, SQOR, SST, ST14, ST6GALNAC2, ST6GALNAC5, STAP2, STC1, STK17A, STX12, SVIL, TAC1, TACSTD2, TCN1, TDRD7, TFF1, TFPI2,
TICAM1, TJP2, TM4SF1, TMPRSS11E, TNFSF10, TNIP1, TPD52L1, TPM4, TSPAN1, TSPAN13, TSPAN6, UBE2E1, UGCG, UGP2, UPK1B, VAMP8, VCAM1, VGLL4, VTCN1, WDTC1, ZG16, ZHX2, ZNF185, ZNF365

Down-regulated or lower (244):
AASDHPPT ABCC4 ACSL1 ADGRG2 AIMP2 AKR1C1 AKR1C2 ALDH3A1 ALDH9A1 ANK2 ANKRD10 AOX1 AQP3 ARHGAP6 ARL4A ASCL1 ATF5 ATMIN BAMBI BCOR BHLHE41 BRD2 BSCL2 C1R C1S
C3 CASP2 CCL19 CDKN2C CES1 CFD CIAPIN1 CLEC3B CLPX CLU COL3A1 COL7A1 COLEC11 CPE CPM CRTAC1 CRY1 CSPP1 CST3 CTSL CXCL2 CYP1B1 CYP39A1 CYP4B1 CYP51A1
DCLK1 DDX10 DDX3Y DEGS1 DHCR24 DHCR7 DKC1 DLK1 DMXL2 DPP4 DPYD DPYSL3 DYRK3 EIF1AY EIF2S3 EIF4EBP1 EIF5A EMP3 EPHX1 ESF1 FADS1 FADS2 FAIM FAM13B FGG
FKBP5 FTH1 G6PD GCLC GGCT GLB1L2 GNG11 GNL3 GOLGA8A GREB1 GSR HELLS HERPUD1 HMGCS1 HNRNPA1 HOXC6 HSPA1A HSPA5 HSPA8 HSPA9 HSPB8 HYOU1 ID1 ID2 IFT74
IL7R INSIG1 IRS2 ISOC2 KDM5D KIF14 KLK3 LAMC1 LAMP1 LAMP3 LEF1 LGR5 LHFPL6 LIMCH1 LRP8 MAFB MAGEA1 MAGEA12 MAGEA3 MAGEA6 MAOA ME1 MED1 MSMO1 MTHFD2
MTUS1 NAA16 NAXD NCAPD3 NEFH NELL2 NETO2 NFASC NNMT NOLC1 NOP16 NOP56 NPL NQO1 NR1H2 NR2F1 NSMAF NTRK2 NTS NUPR1 ODC1 OGT OLFM1 PAK1IP1 PALMD
PCDH9 PCOLCE2 PDE4D PDGFRL PDIA3 PGC PGD PHGDH PIGB PIK3C2B PIR PLA1A PLXDC1 POGLUT2 POLR1C PPIB PPP4R3A PSAT1 QTRT1 RAB11FIP2 RABEP2 RABGGTB RCBTB2 RDH11 RET
REV3L RGS5 RMND5A ROBO1 RPS4Y1 RRN3 RRS1 SAFB2 SCD SCG2 SCGB1D2 SCGB2A2 SCML1 SCPEP1 SEPHS2 SETD6 SFTPA2 SFTPC SIDT2 SIGLEC1 SLC1A3 SLC1A5 SLC23A2 SLC3A2 SLC7A11
SLC7A8 SLCO3A1 SNRNP40 SNX1 SOAT1 SOBP SORD SQLE SQSTM1 STAG2 STAR STEAP3 STIP1 STT3A TARDBP TARP TBC1D8 TES TFRC TMT1A TMX2 TOB1 TP63 TSC22D3 TSPAN3
TSPAN4 TUBGCP3 TXLNA TXNL4B TXNRD1 UPF3A USP7 UTP14A VWF WDR3 WT1 YBX3 ZNF227 ZNF304 ZNF45 ZNF473 ZNF551 ZNF586 ZSCAN31
